Organism: Homo sapiens
Source: Harmonizome dataset LINCS L1000 CMAP Signatures of Differentially Expressed Genes for Small Molecules
Set type: small molecule perturbation
Association: gene-small molecule associations by differential expression of gene following small molecule perturbation
Measurement: gene expression by L1000 assay

Increased expression (61):
1060P11.3, ACTR2, AEBP1, ALDH5A1, AQP9, ASPN, BEX1, BSG, CCN1, CD24, CD99, COL1A2, COL3A1, DBN1, DCN, DHCR24, DNAJC10, DNTT, DUSP1, EGR1, EIF5A, ENO1, FOS, FOSB, GPM6A,
GUSBP3, IER3, IFITM1, IFITM2, IFITM3, L1CAM, LEF1, LSM4, LUM, MAGEA3, MAGEA6, MBOAT2, NLGN4X, NREP, PDLIM1, PGK1, PLA2G2A, POLR2E, PRKACB, PRKAR2B, PSMB9, RUBCNL, S100A7, SLC26A2, SPARC,
THBS2, THY1, TMSB15A, TNNC1, TNNT1, TPD52, TPM1, TUBA1A, TXNIP, VCAN, VIM

Decreased expression (150):
- PAFAH1B1 (platelet activating factor acetylhydrolase 1b regulatory subunit 1)
- HSPA14 (heat shock protein family A (Hsp70) member 14)
- CEBPA (CCAAT enhancer binding protein alpha)
- BRIX1 (biogenesis of ribosomes BRX1)
- TAF5 (TATA-box binding protein associated factor 5)
- PATZ1 (POZ/BTB and AT hook containing zinc finger 1)
- TBPL1 (TATA-box binding protein like 1)
- PELO (pelota mRNA surveillance and ribosome rescue factor)
- METTL18 (methyltransferase 18, RPL3 N3(tau)-histidine)
- TASOR2 (transcription activation suppressor family member 2)
- RGS2 (regulator of G protein signaling 2)
- FBXO11 (F-box protein 11)
- XBP1 (X-box binding protein 1)
- AURKA (aurora kinase A)
- SMNDC1 (survival motor neuron domain containing 1)
- TAF1D (TATA-box binding protein associated factor, RNA polymerase I subunit D)
- PTGS2 (prostaglandin-endoperoxide synthase 2)
- FABP4 (fatty acid binding protein 4)
- TWNK (twinkle mtDNA helicase)
- GRWD1 (glutamate rich WD repeat containing 1)
- KPNA2 (karyopherin subunit alpha 2)
- DNAJB1 (DnaJ heat shock protein family (Hsp40) member B1)
- LARP4B (La ribonucleoprotein 4B)
- CXCL14 (C-X-C motif chemokine ligand 14)
- CDC42EP4 (CDC42 effector protein 4)
- RBM15 (RNA binding motif protein 15)
- SLC20A1 (solute carrier family 20 member 1)
- TOB2 (transducer of ERBB2, 2)
- TLE1 (TLE family member 1, transcriptional corepressor)
- CDC25B (cell division cycle 25B)
- HOXA5 (homeobox A5)
- TBP (TATA-box binding protein)
- JMJD6 (jumonji domain containing 6, arginine demethylase and lysine hydroxylase)
- SLC30A1 (solute carrier family 30 member 1)
- PSMG2 (proteasome assembly chaperone 2)
- GABPB1 (GA binding protein transcription factor subunit beta 1)
- TAF9 (TATA-box binding protein associated factor 9)
- TOMM70 (translocase of outer mitochondrial membrane 70)
- ZC3H4 (zinc finger CCCH-type containing 4)
- NET1 (neuroepithelial cell transforming 1)
- TRPS1 (transcriptional repressor GATA binding 1)
- TSKU (tsukushi, small leucine rich proteoglycan)
- TACC2 (transforming acidic coiled-coil containing protein 2)
- WIPF2 (WAS/WASL interacting protein family member 2)
- TCN1 (transcobalamin 1)
- DNTTIP2 (deoxynucleotidyltransferase terminal interacting protein 2)
- DDX39A (DExD-box helicase 39A)
- FOSL1 (FOS like 1, AP-1 transcription factor subunit)
- CDK7 (cyclin dependent kinase 7)
- THAP11 (THAP domain containing 11)
- ARID4B (AT-rich interaction domain 4B)
- NUP62 (nucleoporin 62)
- CDC123 (cell division cycle 123)
- TFAP2C (transcription factor AP-2 gamma)
- MAPK6 (mitogen-activated protein kinase 6)
- TEX10 (testis expressed 10)
- MGLL (monoglyceride lipase)
- MCM10 (minichromosome maintenance 10 replication initiation factor)
- RNMT (RNA guanine-7 methyltransferase)
- ADO (2-aminoethanethiol dioxygenase)
- NTRK2 (neurotrophic receptor tyrosine kinase 2)
- KANK1 (KN motif and ankyrin repeat domains 1)
- GGNBP2 (gametogenetin binding protein 2)
- RPP38 (ribonuclease P/MRP subunit p38)
- ZNF22 (zinc finger protein 22)
- SAFB2 (scaffold attachment factor B2)
- MTPAP (mitochondrial poly(A) polymerase)
- ISG20L2 (interferon stimulated exonuclease gene 20 like 2)
- CHIC2 (cysteine rich hydrophobic domain 2)
- PTN (pleiotrophin)
- MAFF (MAF bZIP transcription factor F)
- CCNF (cyclin F)
- TIPARP (TCDD inducible poly(ADP-ribose) polymerase)
- ZMYM2 (zinc finger MYM-type containing 2)
- KLK10 (kallikrein related peptidase 10)
- TXLNA (taxilin alpha)
- KIZ (kizuna centrosomal protein)
- EED (embryonic ectoderm development)
- CKS2 (CDC28 protein kinase regulatory subunit 2)
- RNF4 (ring finger protein 4)
- KLHL21 (kelch like family member 21)
- CDR2 (cerebellar degeneration related protein 2)
- CDC25A (cell division cycle 25A)
- RAE1 (ribonucleic acid export 1)
- RRS1 (regulator of ribosome synthesis 1)
- HSPH1 (heat shock protein family H (Hsp110) member 1)
- IDI1 (isopentenyl-diphosphate delta isomerase 1)
- WAC (WW domain containing adaptor with coiled-coil)
- UMPS (uridine monophosphate synthetase)
- DNAJB9 (DnaJ heat shock protein family (Hsp40) member B9)
- UCP2 (uncoupling protein 2)
- CDC6 (cell division cycle 6)
- ADIPOQ (adiponectin, C1Q and collagen domain containing)
- CDC20 (cell division cycle 20)
- SEPHS1 (selenophosphate synthetase 1)
- SCAF8 (SR-related CTD associated factor 8)
- RIN2 (Ras and Rab interactor 2)
- BLCAP (BLCAP apoptosis inducing factor)
- LHFPL2 (LHFPL tetraspan subfamily member 2)
- PLK1 (polo like kinase 1)
- CCNA2 (cyclin A2)
- CHORDC1 (cysteine and histidine rich domain containing 1)
- AXIN1 (axin 1)
- NCK1 (NCK adaptor protein 1)
- EXOSC4 (exosome component 4)
- WEE1 (WEE1 G2 checkpoint kinase)
- NEK2 (NIMA related kinase 2)
- ZCCHC2 (zinc finger CCHC-type containing 2)
- PXDC1 (PX domain containing 1)
- MTF2 (metal response element binding transcription factor 2)
- INPP1 (inositol polyphosphate-1-phosphatase)
- SMAD3 (SMAD family member 3)
- CANT1 (calcium activated nucleotidase 1)
- PPARG (peroxisome proliferator activated receptor gamma)
- SESN1 (sestrin 1)
- CAPN6 (calpain 6)
- RNF139 (ring finger protein 139)
- UPF2 (UPF2 regulator of nonsense mediated mRNA decay)
- WAPL (WAPL cohesin release factor)
- MED17 (mediator complex subunit 17)
- USP22 (ubiquitin specific peptidase 22)
- BAZ1A (bromodomain adjacent to zinc finger domain 1A)
- NOP56 (NOP56 ribonucleoprotein)
- KEAP1 (kelch like ECH associated protein 1)
- NOP16 (NOP16 nucleolar protein)
- SRGN (serglycin)
- YTHDF1 (YTH N6-methyladenosine RNA binding protein F1)
- BMP4 (bone morphogenetic protein 4)
- DBF4 (DBF4-CDC7 kinase regulatory subunit)
- CEMIP2 (cell migration inducing hyaluronidase 2)
- RAD9A (RAD9 checkpoint clamp component A)
- KIN (Kin17 DNA and RNA binding protein)
- DKK1 (dickkopf Wnt signaling pathway inhibitor 1)
- SPRY2 (sprouty RTK signaling antagonist 2)
- ADNP (activity dependent neuroprotector homeobox)
- NUP98 (nucleoporin 98 and 96 precursor)
- CREBBP (CREB binding lysine acetyltransferase)
- SASH1 (SAM and SH3 domain containing 1)
- NXT1 (nuclear transport factor 2 like export factor 1)
- RIOX1 (ribosomal oxygenase 1)
- PFKFB3 (6-phosphofructo-2-kinase/fructose-2,6-biphosphatase 3)
- PFKP (phosphofructokinase, platelet)
- GOSR1 (golgi SNAP receptor complex member 1)
- PHLDA1 (pleckstrin homology like domain family A member 1)
- TSC22D2 (TSC22 domain family member 2)
- COIL (coilin)
- AGO2 (argonaute RISC catalytic component 2)
- ZCCHC8 (zinc finger CCHC-type containing 8)
- SUV39H1 (SUV39H1 histone lysine methyltransferase)
- DDX28 (DEAD-box helicase 28)

Set: BRD-K10846167_N-((1H-naphtho[2,3-d]imidazol-2-yl)methyl)-2-morpholino-9-(thiophen-3-yl)-9H-purin-6-amine_HT29_6.0_h_10.0_um
